# "11-deoxy-16,16-dimethylprostaglandin E2"-7538

Organism: Homo sapiens
Source: Enrichr library Old CMAP
Set type: genes differentially expressed after treatment with a drug or compound
Resource: http://www.broadinstitute.org/cmap/

Up-regulated or higher (100):
ABCD1 ADARB1 AHCYL2 AKAP12 AKAP9 ANP32A-IT1 AP1S1 AQP3 ARHGAP26 ARHGAP45 ARL14 ATOSB ATXN2L AVPI1 BTD CASKIN2 CCDC9 CDKN1C CEMIP CLN6 CLUHP3 CREB3L1 CTH DGCR2 EFNA1
ELOVL4 ELOVL6 ENTR1 FBXW4P1 FSTL3 G3BP1 GABBR1 GCAT GPRC5A GRAMD4 GSK3A HTT HYI IGF1R IL11 IL33R IREB2 KCTD13 KRT17 KRT34 KRT86 LRP3 LSM4 LYPD3 MACF1
MAP7 MED1 MMP9 MNX1 MRPS11 NALF1 NF2 NUFIP1 ODZ3 OR7E47P PER3 PI4K2A PLCD1 PLEKHO1 PLXND1 PML PNPLA4 POLR1B PRMT2 PTGES RAB3IL1 RCE1 SAP30L-AS1 SBNO2 SCLY
SEMA3F SEMA4G SHISAL1 SLC23A2 SLC48A1 SMARCD3 SMC1A SNW1 SPATA2L SPCS3 SPG21 SPTAN1 ST20 TAB1 TBC1D30 TGFB2 TNFSF15 TRAK1 TTBK2 USP48 VDR WHRN WIPI2 WWC1 ZMYND8

Down-regulated or lower (100):
LOC150759, BCL11B, ZMAT5, PHF11, LIG4, NPFFR1, CYP27A1, ZNF668, TRIM25, C8orf44, CRYGC, SLC9A5, MBTPS2, OSGEPL1, CRYBA2, NMD3, DYNC1I1, CES3, TBC1D12, FRMD8, CCN2, NCS1, OLFML2B, MFGE8, ERMAP,
INCENP, CLDN14, OSMR, H3C8, LRRK1, SMPDL3A, NPY1R, ATG16L1, SLC9A7, LINC01711, ADAM15, H2AC11, DBNDD1, GSTCD, PSAT1, P2RY6, ANKFY1, EPN3, HDAC11, CDKN2D, MFHAS1, NME5, ARHGEF10L, FAM169A, LMNB1,
DUSP9, CNTNAP3B, URGCP, ZNF428, IKZF5, RRAGB, LRRC37A4P, EXOC5, OAS3, GRPR, PLEKHB1, HOXB9, ATP8B2, HERC6, NNT, EML4, BCAS3, BACH2, SGPP1, HDAC9, CD82, CBX8, CYB5R4, CEP112, SULT2B1,
TCN1, GNA14, DLK2, FCGR2A, SAYSD1, CLIP4, MPP1, SEMA4A, MUC3A, PDE6B, CBL, CNTLN, NUDT13, CDON, RBFOX1, GPRIN2, PTX3, RGS20, UGT8, GLB1L, YAF2, ETV6, KLHL12, RUSC2, PITPNM1
